Organism: Homo sapiens
Source: Harmonizome dataset NIBR DRUG-seq U2OS MoA Box Gene Expression Profiles
Set type: drug perturbation
Association: gene-drug perturbation associations by differential expression of gene following drug perturbation
Measurement: gene expression by RNA-seq

Increased expression (13):
- PPDPF (pancreatic progenitor cell differentiation and proliferation factor)
- APRT (adenine phosphoribosyltransferase)
- RHOG (ras homolog family member G)
- TMEM109 (transmembrane protein 109)
- BCL7C (BAF chromatin remodeling complex subunit BCL7C)
- RPL37A (ribosomal protein L37a)
- COX8A (cytochrome c oxidase subunit 8A)
- TMEM9 (transmembrane protein 9)
- RPS15 (ribosomal protein S15)
- TAF10 (TATA-box binding protein associated factor 10)
- RPS27 (ribosomal protein S27)
- RPL41 (ribosomal protein L41)
- EIF5AL1 (eukaryotic translation initiation factor 5A like 1)

Decreased expression (4):
NFKBIA KTN1 ACACA B2M

Set: BA-70-LV41_0.1uM
Dose=0.1uM, Rosmarinic acid, Angiogenesis Inhibitors;4-aminobutyrate transaminase inhibitor;Antioxidants targeting ABAT (Novartis, 5281792)
Link: https://pubchem.ncbi.nlm.nih.gov/compound/5281792
